BRD-K06436323_3-ethyl-6-{4-[3-(trifluoromethyl)phenyl]piperazin-1-yl}pyrimidine-2,4(1H,3H)-dione_VCAP_24.0_h_10.0_um
Homo sapiens, Harmonizome dataset LINCS L1000 CMAP Signatures of Differentially Expressed Genes for Small Molecules

Set type: small molecule perturbation
Association: gene-small molecule associations by differential expression of gene following small molecule perturbation
Measurement: gene expression by L1000 assay

Increased expression (12):
- 1060P11.3
- ACSL1 (acyl-CoA synthetase long chain family member 1)
- AGR2 (anterior gradient 2, protein disulphide isomerase family member)
- CA12 (carbonic anhydrase 12)
- CTTN (cortactin)
- FHL1 (four and a half LIM domains 1)
- GLRX (glutaredoxin)
- HOXB7 (homeobox B7)
- ITGBL1 (integrin subunit beta like 1)
- NRN1 (neuritin 1)
- PIK3R1 (phosphoinositide-3-kinase regulatory subunit 1)
- SYNE3 (spectrin repeat containing nuclear envelope family member 3)

Decreased expression (13):
- DKK3 (dickkopf Wnt signaling pathway inhibitor 3)
- GATA6 (GATA binding protein 6)
- IGKV4-1 (immunoglobulin kappa variable 4-1)
- IGKV1-5 (immunoglobulin kappa variable 1-5)
- IGFBP7 (insulin like growth factor binding protein 7)
- KAZN (kazrin, periplakin interacting protein)
- PLK2 (polo like kinase 2)
- IFITM1 (interferon induced transmembrane protein 1)
- MYBPC1 (myosin binding protein C1)
- RNF167 (ring finger protein 167)
- CDC45 (cell division cycle 45)
- IGKC (immunoglobulin kappa constant)
- IGLJ3 (immunoglobulin lambda joining 3)
